Organism: Homo sapiens
Source: Enrichr library LINCS L1000 Chem Pert
Set type: genes differentially expressed after treatment with a drug or compound
Resource: https://clue.io/

Up-regulated or higher (31):
ACSL1, ASAH1, ASS1, C14orf132, CA2, CAPG, CTSD, CYP1B1, DHCR7, DSP, FCER1A, FDPS, FTH1, GLUL, HMOX1, INSIG1, LAMP2, LSS, ME1, NPC2, NUPR1, PAPSS2, PDE4DIP, PLPP3, RRAGD,
SCD, SELENOP, SLC67A1, TSC22D3, VAT1, WNK1

Down-regulated or lower (24):
SPARCL1, IGFBP5, NLRP2, DKK1, TCF4, PLK2, SMAD3, TM4SF1, CDC42, ELK3, CSE1L, UPK1B, LRRC17, DLC1, RGS2, CCL2, DHRS2, ID3, WWTR1, TSPAN13, ID1, CCN1, LGALS1, AKAP12

Gene set: LJP007 A549 24H-dacomitinib-10
